Organism: Homo sapiens
Source: Enrichr library LINCS L1000 Chem Pert
Set type: genes differentially expressed after treatment with a drug or compound
Resource: https://clue.io/

Up-regulated or higher (71):
- CDH2 (cadherin 2)
- WSB2 (WD repeat and SOCS box containing 2)
- ZNF451 (zinc finger protein 451)
- PPP1R14B (protein phosphatase 1 regulatory inhibitor subunit 14B)
- PGM5 (phosphoglucomutase 5)
- GBE1 (1,4-alpha-glucan branching enzyme 1)
- ING1 (inhibitor of growth family member 1)
- CERS4 (ceramide synthase 4)
- LAP3 (leucine aminopeptidase 3)
- ABHD2 (abhydrolase domain containing 2, acylglycerol lipase)
- PRCP (prolylcarboxypeptidase)
- FBXO7 (F-box protein 7)
- ABCD3 (ATP binding cassette subfamily D member 3)
- CCDC59 (coiled-coil domain containing 59)
- IGFBP1 (insulin like growth factor binding protein 1)
- APOOL (apolipoprotein O like)
- HOOK2 (hook microtubule tethering protein 2)
- BTBD2 (BTB domain containing 2)
- PTMA (prothymosin alpha)
- HNRNPH2 (heterogeneous nuclear ribonucleoprotein H2)
- SIRT3 (sirtuin 3)
- SOX11 (SRY-box transcription factor 11)
- CRYZ (crystallin zeta)
- CD164 (CD164 molecule)
- REEP4 (receptor accessory protein 4)
- BCAP29 (B cell receptor associated protein 29)
- KCNK5 (potassium two pore domain channel subfamily K member 5)
- CD44 (CD44 molecule (IN blood group))
- ALDOA (aldolase, fructose-bisphosphate A)
- OR10J1 (olfactory receptor family 10 subfamily J member 1)
- ARFIP1 (ARF interacting protein 1)
- ALDH9A1 (aldehyde dehydrogenase 9 family member A1)
- NPEPL1 (aminopeptidase like 1)
- KLHDC8A (kelch domain containing 8A)
- DNAH3 (dynein axonemal heavy chain 3)
- RFX1 (regulatory factor X1)
- PIN1P1 (peptidylprolyl cis/trans isomerase, NIMA-interacting 1 pseudogene 1)
- RPA1 (replication protein A1)
- C1D (C1D nuclear receptor corepressor)
- GRIK1 (glutamate ionotropic receptor kainate type subunit 1)
- CLEC1B (C-type lectin domain family 1 member B)
- AURKA (aurora kinase A)
- BCL6 (BCL6 transcription repressor)
- RREB1 (ras responsive element binding protein 1)
- ATXN2L (ataxin 2 like)
- TRIM13 (tripartite motif containing 13)
- CACNG5 (calcium voltage-gated channel auxiliary subunit gamma 5)
- HS3ST3A1 (heparan sulfate-glucosamine 3-sulfotransferase 3A1)
- NPRL3 (NPR3 like, GATOR1 complex subunit)
- CDK5R1 (cyclin dependent kinase 5 regulatory subunit 1)
- CD40 (CD40 molecule)
- CHEK2 (checkpoint kinase 2)
- C11orf71 (chromosome 11 open reading frame 71)
- RAB5C (RAB5C, member RAS oncogene family)
- INF2 (inverted formin 2)
- SMYD3 (SET and MYND domain containing 3)
- TBC1D1 (TBC1 domain family member 1)
- APOBEC3B (apolipoprotein B mRNA editing enzyme catalytic subunit 3B)
- XK (X-linked Kx blood group antigen, Kell and VPS13A binding protein)
- CCNB2 (cyclin B2)
- CSF2RA (colony stimulating factor 2 receptor subunit alpha)
- WNT7A (Wnt family member 7A)
- ZC3H7B (zinc finger CCCH-type containing 7B)
- SOS2 (SOS Ras/Rho guanine nucleotide exchange factor 2)
- NPAS2 (neuronal PAS domain protein 2)
- AAGAB (alpha and gamma adaptin binding protein)
- SLC5A6 (solute carrier family 5 member 6)
- NABP2 (nucleic acid binding protein 2)
- ADH5 (alcohol dehydrogenase 5 (class III), chi polypeptide)
- ATP2B1 (ATPase plasma membrane Ca2+ transporting 1)
- ENTREP3 (endosomal transmembrane epsin interactor 3)

Down-regulated or lower (34):
ADK, ANK1, AQP1, ARHGAP35, ATP2C1, B4GALT4, BCR, BRD4, C6orf62, CARMIL1, CD164, CDK16, CDKN2D, DNASE1L1, DPYD, ELAC2, GABRA4, GDPD5, GTF2E2, HADHB, HLA-DRA, HNF4A, IGF2BP2, ITFG2, LCOR,
LHX2, OGDH, PTK2B, RAB11FIP2, SH3BP5, TRPV6, UTP25, XBP1, ZNF512B

Set: CPC018 A549 6H-thalidomide-10.0
